Organism: Homo sapiens
Source: Enrichr library L1000 Kinase and GPCR Perturbations
Set type: genes differentially expressed after knockdown, knockout, mutation or overexpression of the named gene
Resource: https://clue.io/

Up-regulated or higher (300):
ABCC9 ABL2 ACR ACSL6 ADNP2 AGTR2 ALPK1 AP5Z1 AQR ASIP ASMT ATAD5 ATF7IP2 BAG5 BAZ2A BFSP2 BMAL2 C14ORF56 C22orf31 CALCR CARD14 CASQ2 CBFA2T2 CCK CCL24
CD101 CD27 CD4 CDC37L1 CDK13 CDKN1B CELSR1 CEP152 CHD5 CHRNB2 CHRNB4 CHRNG CIITA CKMT2 CLDN14 CLXN CMKLR1 CMKLR2 CNKSR1 CNOT4 CNTFR COL9A2 CPLANE2 CRHR1 CRHR2
CRISP2 CRYBB2 CSN1S1 CTBS CXCR5 CYP24A1 DAGLA DAP DBF4B DBT DCTN1 DDR1-DT DEF6 DIAPH3 DLG3 DLG5 DNAJC4 DOCK6 DYM ECEL1 ECSIT EFNA2 EPO EYA3 FAM76A
FBXW10B FETUB FGF8 FICD FLI1 FOXJ2 FOXP3 FSTL4 FZR1 GABRP GDNF GFOD2 GLT8D2 GOLGA8A GPC5 GPX3 GPX5 GRIN1 GRIN2C GSTA4 GTPBP1 GUCY2F H2AC15 H3-4 H3C12
HES2 HOXC5 HTR2A IBA57 IGH IGHA1 IGSF9B IL18BP INPP5K IRF3 ISCA1 ITGB1 ITGB3 ITGB4 KANK1 KANK2 KCNH2 KCNJ5 KDM3A KHDC4 KIAA0087 KIAA1614 KITLG KLF12 KLF17P1
KLRA1P KLRC4 KMT2D KNL1 KRT3 KRTAP2-4 KRTAP4-7 LAMA2 LBX1 LCOR LIMS3 LINC01565 LLPH LMTK2 LOC100131298 LOC100134713 LOC100507619 LOC100507630 LOC155060 LOC57399 LOC729164 LOC79999 LONRF3 LPAL2 LRRC37A4P
LRTM1 MAPK4 MAPK8IP3 MAST4 MAU2 MED9 MLL4 MPDZ MSR1 MTREX MTRF1L MUC6 MYO3A MYO9B NAA50 NAA60 NCF1C NOC3L NPC1 NPFF NR4A2 NR5A1 OCLM OGA OR2H1
OR2J2 OR6A2 OSBPL7 PAH PARP8 PAX3 PBOV1 PCDHA10 PCDHA2 PCDHGA11 PDE12 PDE4C PDLIM7 PEX10 PHF20L1 PIGL PIK3R4 PLA2G2F PLCB3 PLCH2 POFUT2 POLR1B POM121 PPP1R12B PPP1R16B
PRAMEF10 PRDM9 PREX2 PRKAG2 PRKCG PRND PRR11 PRX PSKH1 PSMD2 PTPN14 PXN RAB7A RABEPK RANBP3 RASGRP2 RBP4 RCBTB1 RFX3 RNF130 RORB ROS1 RRP9 RTEL1 RUFY2
S1PR2 SAA3P SARDH SCGB1D1 SCN11A SEMA3C SEMG1 SERP1 SGTA SIGLEC7 SIGLEC8 SLA SLC16A8 SLC25A30 SLC25A42 SMAD5-AS1 SMG7-AS1 SNAPC4 SNRPD2 SNTB2 SOCS3 SP3P SREK1IP1 SRGAP2 SRGN
SSTR2 SSTR3 ST3GAL2 STK3 STK38 SYNPO2L SYT5 TAF1 TAS2R14 TAX1BP3 TBX1 TBX21 TCF20 TCP10L TEX13A TGFBRAP1 TIMM17A TMED7 TMEM231 TNFSF15 TNP2 TNPO1 TOR1A TRBV10-2 TREH
TRIM5 TRPM4 TRPM8 TTF2 UBE2K USB1 USP34 USP53 VAC14 VPS35 VPS4B WDR44 YAP1 YIPF6 ZAP70 ZBTB7A ZFPL1 ZNF154 ZNF221 ZNF287 ZNF586 ZNF611 ZNF75D ZNF771 ZNF835

Down-regulated or lower (300):
ABCD4, ABT1, ACADL, ACADS, ACVR2A, ADCK2, ALDOAP2, ANG, APP, ARF3, ARFGAP2, ASB13, ASCL3, ATG10, ATG9A, ATOH1, ATXN8OS, B3GNT4, BLTP1, BMP8B, BSCL2, BTBD18, CA14, CACNB1, CAND1,
CANX, CASP6, CAT, CBX8, CCDC57, CCT4, CD44, CDH7, CDK1, CDK10, CDK5RAP3, CDKN2A-AS1, CDKN2AIP, CELA3A, CFAP70, CFL1, CHPF, CLK3, CLPS, CNGB3, CNTN1, COA7, COQ10B, COQ6, COQ8A,
COX16, CPAP, CPT1A, CSF3, CTDSP2, CTNNA3, CTRB2, CTRC, CTSL, CYP4A11, DAPK2, DDX50, DDX51, DENND6B, DGCR11, DIABLO, DISC1, DLEC1, DLGAP5, DNAAF2, DNAH3, DOP1A, EEF2KMT, EFR3B, EIF2B1,
EIF4A3, ELF1, ELP3, ENOPH1, ENSA, ESR1, FADS1, FAM193B, FBXO22, FBXO42, FMO6P, FOXD2, GABPA, GABRQ, GABRR2, GALT, GINS2, GIT2, GJD2, GLP2R, GNAO1, GOLGA1, GPAA1, GPR12, GPR135,
GPR137, GPR52, GRB2, GSN-AS1, H2AP, H3C6, H4C2, H4C6, HDGF, HDHD5, HEYL, HIF3A, HMGB1, HMGCL, HMGN2, HMGN5, HNRNPD, HP1BP3, HS1BP3, IDUA, IFT20, IHH, IK, IL2, IMP3,
INTS3, ISL1, JUND, KAT8, KIAA0513, KIR2DS5, KIR3DX1, KLK15, KRT35, KRTAP5-9, LARGE1, LDHC, LIMD1, LOC283683, LPCAT4, LRRC23, LUC7L3, LUZP4, MAGI1, MAN1B1, MAP3K6, MARCHF5, MAS1, MBTPS1, MED16,
MGAT1, MGST3, MLLT3, MPP3, MSRB2, MTG1, MTOR, MYO19, NAA11, NBL1, NCAPD3, NDUFB1, NDUFB6, NEFM, NHEJ1, NLE1, NOL12, NPTXR, NPY6RP, NR2C1, NR6A1, NSD1, NUDT13, NYX, OCEL1,
ONECUT2, OPRM1, OR1A1, OR1D2, OR7A5, OXT, P2RY1, P3H3, PAK4, PAPOLG, PARD6B, PCM1, PCNA, PCSK7, PDK2, PGPEP1, PISD, PIWIL2, PLEKHM2, PLIN2, PMPCA, PMPCB, PNLIP, PNLIPRP1, PNMA2,
POLG2, POLR3B, POLR3F, PPCDC, PPIA, PPP1R2, PRDM1, PRKAR2A, PRPF18, PRR13, PSMB2, PSMC5, PSMD11, PTPRD, R3HCC1, RAB26, RABIF, RBM12B-AS1, RBM15, RBM26, RECQL5, REG1CP, RENBP, RMDN3, RNF17,
RPL39L, RPL7A, RSRC2, RUNX2, RUSF1, S100A13, SGCA, SIL1, SIN3B, SLC12A6, SLC14A2, SLC18A1, SLC29A2, SLC30A5, SLC39A9, SLC6A15, SLC6A4, SMAGP, SMG5, SNAP25, SNAPC5, SNW1, SNX17, SOCS6, SOCS7,
SPOUT1, SSB, STX17, TAF6, TAF6L, TARS2, TCP10L3, TEP1, TEX261, TM4SF4, TMC7, TMEM140, TMEM59, TMEM94, TOM1, TOMM20, TPD52, TRAM1, TRAT1, TRDMT1, TRIM2, TSFM, TSPAN4, TTC28, TUBA1B,
TUBA1C, U2SURP, UBC, UBE2NL, UCK2, UGGT1, ULK4, UPK2, URGCP, USP18, UTP20, VAMP4, VANGL1, VPS13C, XPO1, ZDHHC3, ZKSCAN3, ZMYND10, ZNF236, ZNF35, ZNF384, ZNF428, ZNF614, ZNF638, ZSCAN12

Gene list: GPR153 knockdown 96h A375
